Gene list: LJP009 A375 24H-GSK-2334470-3.33
Species: Homo sapiens
Database: Enrichr library LINCS L1000 Chem Pert
Set type: genes differentially expressed after treatment with a drug or compound
Resource: https://clue.io/

Up-regulated or higher (48):
ADIRF AHNAK2 ARMCX2 ATF3 BIK C14orf132 DDAH2 EIF5A EMP1 ERAP1 FAIM FXYD3 GREM1 HACD1 HLA-B IMPDH2 LAGE3 LDLR LDOC1 MAFF MAN1A1 MDFIC MFAP5 MT1E MT1F
MT1G MT1H MT1HL1 MT1X MT2A MUC16 NIPSNAP1 NR4A3 PBX1 PECAM1 RBKS RGCC RTN1 SLC26A2 SOCS2 SPRED2 SST TBC1D8 TBXA2R TIMP3 TMPRSS3 TPBG TSPAN7

Down-regulated or lower (34):
AKR1B10, AUTS2, C7, CD24, CDC42, CHAC1, CRISPLD2, CTSZ, CXCL5, CXCL8, CYP1B1, DHRS2, EPHA3, GCH1, GRWD1, HMOX1, IGFBP4, IGHM, LIPG, P3H2, PGD, RBP1, S100A7, S100A9, S100P,
SERPINA1, SLC39A8, SPDEF, SRPX, TCN1, TEX10, TFF1, TFPI2, TYRP1
